Organism: Homo sapiens
Source: Enrichr library Proteomics Drug Atlas 2023
Set type: proteins whose abundance changes after treatment with a compound
Resource: https://www.nature.com/articles/s41587-022-01539-0

Up-regulated or higher (143):
- ALDOA (aldolase, fructose-bisphosphate A)
- ALG10B (ALG10 alpha-1,2-glucosyltransferase B)
- ALKBH5 (alkB homolog 5, RNA demethylase)
- ALKBH7 (alkB homolog 7, RNA demethylase)
- ANTXR1 (ANTXR cell adhesion molecule 1)
- APOB (apolipoprotein B)
- APOE (apolipoprotein E)
- ARFGEF3 (ARFGEF family member 3)
- ARHGEF28 (Rho guanine nucleotide exchange factor 28)
- ARMC7 (armadillo repeat containing 7)
- ATM (ATM serine/threonine kinase)
- ATXN1L (ataxin 1 like)
- AXIN2 (axin 2)
- B4GALT7 (beta-1,4-galactosyltransferase 7)
- BAHCC1 (BAH domain and coiled-coil containing 1)
- BARD1 (BRCA1 associated RING domain 1)
- BICRA (BRD4 interacting chromatin remodeling complex associated protein)
- BRD8 (bromodomain containing 8)
- BTBD3 (BTB domain containing 3)
- CCDC91 (coiled-coil domain containing 91)
- CCNE1 (cyclin E1)
- CELSR2 (cadherin EGF LAG seven-pass G-type receptor 2)
- CEP89 (centrosomal protein 89)
- CHM (CHM Rab escort protein)
- CLTA (clathrin light chain A)
- CMC2 (C-X9-C motif containing 2)
- CMTM4 (CKLF like MARVEL transmembrane domain containing 4)
- CREG1 (cellular repressor of E1A stimulated genes 1)
- CRPPA (CDP-L-ribitol pyrophosphorylase A)
- CUX1 (cut like homeobox 1)
- DAP (death associated protein)
- DBNL (drebrin like)
- DDIT4 (DNA damage inducible transcript 4)
- DDN (dendrin)
- DERPC (DERPC proline and glycine rich nuclear protein)
- DNAL4 (dynein axonemal light chain 4)
- DUSP22 (dual specificity phosphatase 22)
- DYNC2LI1 (dynein cytoplasmic 2 light intermediate chain 1)
- EED (embryonic ectoderm development)
- EIF3C (eukaryotic translation initiation factor 3 subunit C)
- EPHB3 (EPH receptor B3)
- ERCC1 (ERCC excision repair 1, endonuclease non-catalytic subunit)
- FAM8A1 (family with sequence similarity 8 member A1)
- FBXO17 (F-box protein 17)
- FGB (fibrinogen beta chain)
- FOXJ2 (forkhead box J2)
- FYRD1 (FYRN and FYRC domains INO80 complex interactor 1)
- GON7 (GON7 subunit of KEOPS complex)
- GPD1 (glycerol-3-phosphate dehydrogenase 1)
- HBA1 (hemoglobin subunit alpha 1)
- HCFC2 (host cell factor C2)
- HIPK1 (homeodomain interacting protein kinase 1)
- HIVEP3 (HIVEP zinc finger 3)
- HMCN1 (hemicentin 1)
- IGFN1 (immunoglobulin like and fibronectin type III domain containing 1)
- JOSD1 (Josephin domain containing 1)
- KLHL20 (kelch like family member 20)
- LDLRAP1 (low density lipoprotein receptor adaptor protein 1)
- LPIN3 (lipin 3)
- LRP10 (LDL receptor related protein 10)
- LRRC28 (leucine rich repeat containing 28)
- LRRC45 (leucine rich repeat containing 45)
- MAP1A (microtubule associated protein 1A)
- MAP2 (microtubule associated protein 2)
- MARCKS (myristoylated alanine rich protein kinase C substrate)
- MBOAT2 (membrane bound glycerophospholipid O-acyltransferase 2)
- MCOLN3 (mucolipin TRP cation channel 3)
- MFGE8 (milk fat globule EGF and factor V/VIII domain containing)
- MIEF1 (mitochondrial elongation factor 1)
- MT1X (metallothionein 1X)
- MT2A (metallothionein 2A)
- MTF1 (metal regulatory transcription factor 1)
- MYZAP (myocardial zonula adherens protein)
- NCAPH2 (non-SMC condensin II complex subunit H2)
- NR1D2 (nuclear receptor subfamily 1 group D member 2)
- NRIP1 (nuclear receptor interacting protein 1)
- OBSL1 (obscurin like cytoskeletal adaptor 1)
- OTULINL (OTU deubiquitinase with linear linkage specificity like)
- PCSK5 (proprotein convertase subtilisin/kexin type 5)
- PECR (peroxisomal trans-2-enoyl-CoA reductase)
- PLEK (pleckstrin)
- PLEKHM2 (pleckstrin homology and RUN domain containing M2)
- PNKD (PNKD metallo-beta-lactamase domain containing)
- PPARD (peroxisome proliferator activated receptor delta)
- PSAP (prosaposin)
- PTPN18 (protein tyrosine phosphatase non-receptor type 18)
- PYM1 (PYM1 exon junction complex associated factor)
- R3HDM4 (R3H domain containing 4)
- RAB27B (RAB27B, member RAS oncogene family)
- RBMXL2 (RBMX like 2)
- RCE1 (Ras converting CAAX endopeptidase 1)
- ROBO3 (roundabout guidance receptor 3)
- RTN4R (reticulon 4 receptor)
- SAXO6 (stabilizer of axonemal microtubules 6)
- SBF1 (SET binding factor 1)
- SF3B6 (splicing factor 3b subunit 6)
- SLC25A33 (solute carrier family 25 member 33)
- SLC39A7 (solute carrier family 39 member 7)
- SMO (smoothened, frizzled class receptor)
- SNX29 (sorting nexin 29)
- SON (SON DNA and RNA binding protein)
- SPEG (striated muscle enriched protein kinase)
- SPTA1 (spectrin alpha, erythrocytic 1)
- STMN1 (stathmin 1)
- STX1A (syntaxin 1A)
- SVBP (small vasohibin binding protein)
- TAF10 (TATA-box binding protein associated factor 10)
- TBC1D12 (TBC1 domain family member 12)
- TBCA (tubulin folding cofactor A)
- TBX3 (T-box transcription factor 3)
- TGFB1I1 (transforming growth factor beta 1 induced transcript 1)
- THAP9 (THAP domain containing 9)
- TIMM10B (translocase of inner mitochondrial membrane 10B)
- TJAP1 (tight junction associated protein 1)
- TM7SF3 (transmembrane 7 superfamily member 3)
- TMEM222 (transmembrane protein 222)
- TMEM63A (transmembrane protein 63A)
- TMOD2 (tropomodulin 2)
- TMSB10 (thymosin beta 10)
- TMUB1 (transmembrane and ubiquitin like domain containing 1)
- TNS2 (tensin 2)
- TPM4 (tropomyosin 4)
- UNC80 (unc-80 subunit of NALCN channel complex)
- USP27X (ubiquitin specific peptidase 27 X-linked)
- VEZF1 (vascular endothelial zinc finger 1)
- WASF3 (WASP family member 3)
- WDR24 (WD repeat domain 24)
- WNK2 (WNK lysine deficient protein kinase 2)
- ZC3HAV1L (ZC3HAV1 like)
- ZER1 (zyg-11 related cell cycle regulator)
- ZGRF1 (zinc finger GRF-type containing 1)
- ZNF205 (zinc finger protein 205)
- ZNF410 (zinc finger protein 410)
- ZNF430 (zinc finger protein 430)
- ZNF469 (zinc finger protein 469)
- ZNF576 (zinc finger protein 576)
- ZNF608 (zinc finger protein 608)
- ZNF628 (zinc finger protein 628)
- ZNF761 (zinc finger protein 761)
- ZNF771 (zinc finger protein 771)
- ZNF805 (zinc finger protein 805)
- ZNF839 (zinc finger protein 839)
- ZSCAN26 (zinc finger and SCAN domain containing 26)

Down-regulated or lower (147):
ACTN3, ADGRG1, ADGRV1, ALG12, AMD1, ANGPTL4, ANKRD12, ANTKMT, AREG, ARF3, ARL6IP1, ASNSD1, ATG101, BCL6, BLOC1S6, BOLA3, BRCC3, CALU, CCDC112, CCDC9B, CCND1, CCNY, CCSER2, CDS2, CELSR3,
CERS2, CERS6, CILP2, CRAT, CSNK2A1, DENND4B, DFFB, DNAH5, DST, DUSP14, EGR1, EOGT, ERCC6, FAM117B, FAM86B2, FARP2, FBF1, FBLL1, FIZ1, FNTA, GALNT5, GALT, GNAI1, GPC1, GRHL1,
GRTP1, GUCD1, HNRNPK, HTT, ICMT, IFT70B, IGFBP5, ITGB1, KANK3, KLC1, KLHL23, LAMP1, LAMP2, LMF2, LYRM1, MACC1, MALSU1, MCEE, MDK, MEX3A, MICOS10, MID2, MKRN1, MOB3A, MR1,
MRPS18C, MYPOP, NAP1L1, NAPB, NDRG2, NFIA, NR4A1, NUDT8, OGDHL, PCYOX1, PDE7A, PDE9A, PLSCR3, POGK, PPARG, PRAME, PRRC1, PSMG4, PUM1, PWWP2B, PXYLP1, QSOX2, RAB22A, RAB3B, RAB4B,
RAET1G, RALGAPA1, REV3L, RNF139, RNFT2, RPP14, RPS15A, SAR1B, SAT2, SBSN, SDC1, SDHC, SEC14L1, SEMA3C, SFXN4, SLC33A1, SLC71A2, SNRPD1, SNX13, SON, SPATA2, STK40, SUGCT, TFCP2L1, TGDS,
THAP11, TIMM17A, TNFRSF21, TOB2, TRAPPC10, TRIM23, TSNARE1, TTLL4, TTLL7, UBE2D3, UBE2R2, UGT8, UNC5B, YWHAQ, ZCCHC10, ZDHHC3, ZKSCAN8, ZNF219, ZNF302, ZNF483, ZNF689, ZSCAN32

Set: Ziprasidone
